# KLHDC2

Organism: Homo sapiens
Source: Harmonizome dataset CM4AI KOLF21J CRISPRi Gene Perturbation Atlas
Set type: gene perturbation
Association: gene-gene perturbation associations by differential expression of gene A following perturbation of gene B
Measurement: gene expression by RNA-seq

kelch domain containing 2.  (NCBI Entrez Gene Database, 23588)

Increased expression (237):
IFIT2, SIX3, COL4A2, INHBB, CHRNG, MAGEB18, FBXL8, ADGRE1, NPPB, IGFL2, OR4F17, OR52A5, GJA3, EIF2B5, PCDHA7, PCDHA2, FOXD1, LIPF, IL36G, TBX21, ACR, P2RY8, GPR4, SLCO1B3, SBK3,
MUC6, DCAF4L1, DIRAS2, SIRT1, ADGB, CXCL2, ADAMTSL5, SFTPB, C1orf141, LRRC10B, RGPD3, SMIM5, FABP12, NEU4, SLC30A4, OR1A1, PDYN, HORMAD1, DPEP2, TOMM20L, TNFSF15, CSTL1, NRBF2, PAX6, ARHGAP30,
ASB12, PLK5, LRTM3, RAB6D, GOLGA6L7, CES4A, TMOD4, MT3, AVPR1B, MYH4, AMY1A, SPATA31C2, CYP2C9, SLC25A2, ASDURF, CCDC198, CATSPERH, CSNK2A2IP, PRR20G, LINC02268, CSP2, H2BK1, GSTT4, CBY2, TERB1,
CFAP157, RTL5, TTR, TSPAN8, ADGRB3, C1QTNF9, CFAP45, PRRT4, FRG2C, SCRT1, SIM2, ANXA13, GOLGA6L4, AXDND1, CDC37L1, ARMS2, CCR8, TSPAN1, KL, CSAG3, TUBA4B, IL16, GPR83, ZAR1L, SHC4,
SAMD15, OOSP1, GSC, DAO, CCDC38, NPAS4, OR13A1, KLHDC1, MAGEB17, APOB, RGS8, BCL2L15, LRRC46, TMEM132E, FZD1, SERPINB7, TBC1D26, CARNS1, KCNA2, NUTM2A, TECRL, PCDHGA7, ABCA10, CARD9, ACKR1,
GNA15, RSAD2, RAD51AP2, POU2AF1, IL19, RETN, PLA1A, LRRK2, SCNN1B, C8orf89, SVOP, DLX2, NR5A1, SERINC4, EHF, SLC38A9, FATE1, MAP3K19, KLF2, TRADD, PKDREJ, OTOP1, PTPN20, GRAP2, CASQ2,
RBP4, NCK1, HRG, ITPA, GPAT2, AVP, SRD5A2, MYO16, SMCO3, RNASE9, GALR2, SPAG8, GSC2, SP5, ACY3, ETV2, TRPC5OS, GALP, VSX1, SYTL4, MZB1, LRRC38, A1CF, HSPB7, DCST1,
IFITM10, GPR179, CNGB1, POPDC2, SMPD1, TUSC2, CD3D, CD3G, NPIPA8, RFX6, HLA-DQB2, AP4B1, SUGCT, PEAR1, ATP6V1A, SEC14L5, POLR1F, PHLPP1, NECTIN3, IQGAP1, ADD3, LHPP, GRM4, KLHL10, TDP1,
ANKRD45, TPM4, VPS39, NTRK1, EOLA2, SHANK3, TCEAL2, EDIL3, EFHD2, AAK1, PIGG, KCNAB1, PPP1R14B, IL17D, IDI2, EIF4A2, ARAF, ZNF655, SHE, S1PR5, TOLLIP, PPME1, PSMC2, CHORDC1, MSRB1,
SGO2, FDXACB1, POFUT4, TMEM97, SLC7A5, ALDH3A2, ERLIN2, CLSTN3, ARFGEF3, PPP1R18, SDHAF4, MGAM

Decreased expression (103):
PTGER4, FTO, SYBU, IZUMO3, RASGEF1C, PLA2G4B, PAG1, MED20, PAPLN, STAB1, KCNK7, SLC4A10, SLC34A2, USP27X, ZNF487, TMEM121, TSFM, ABCG5, FCRL5, CHD5, PTGS2, WNK1, ETV7, CLEC19A, CNTNAP5,
HRK, TFPI, IDO2, IL2RB, CADM3, SDS, PRRC2C, OPRM1, TNFRSF11B, HLA-G, KLHDC2, PLA2G2A, ERVW-1, CHMP3, SPHKAP, DUSP3, GOLGB1, TNFRSF25, MYOT, ENTPD2, MUC19, ATP2B3, BCO1, C2, TBX10,
RELT, KCND3, FKBP6, BEST2, KIF18B, CCNDBP1, RNF217, CLDN15, B3GALNT2, RNF139, LRRC75A, MPPED1, IFI6, IFI35, DOCK2, ALOX12B, PLCXD2, FAM162B, GTF2H2C, SPDYE16, PID1, KLHL5, ATF1, SMIM10L2B, CAD,
SPATA45, PHYHIP, EGR1, ITGA6, SETMAR, TRMT2B, PYGO2, DGKG, AHNAK2, CCDC68, LHX8, DHODH, SHPRH, KCNN3, INO80E, TUG1, CST6, ZKSCAN1, CHD6, ANKRD26, RGPD6, PTPRB, KIFC2, LDLRAD2, MRPS25,
C8orf34, TARS3, CENPE
